Organism: Mus musculus (genes given as human orthologs)
Source: Harmonizome dataset RummaGEO Gene Perturbation Signatures
Set type: gene perturbation
Association: gene-gene perturbation associations by differential expression of genes across RNA-seq samples from NCBI GEO
Measurement: gene expression by RNA-seq

Increased expression (171):
AP5B1, CHD5, HS3ST6, TRIM25, IFFO2, B2M, MYO5B, SYT7, SLC4A11, SP100, LMBR1L, RGS12, RMND5B, TAPBP, TNFSF9, IGF2BP1, DUSP10, UCKL1, ERBB3, PDLIM7, ANXA7, MYOM2, RNF213, VAMP1, MXD1,
ADAP1, CCDC120, FAM174C, SHISA5, GCH1, LGR6, CDKN1A, EIF2AK2, RDH10, SMURF1, DLAT, SMG5, CHRNB1, UBASH3B, PDCD6, SPATS2L, GMPPB, KRT20, MAFK, RNF31, LSM14B, LRRFIP1, EIF4G1, ADAM8, MOV10,
DOCK2, PGF, KIF3B, PPP1R18, EFNA1, CYTH4, IFIH1, PMEPA1, YWHAG, ITGA3, DENND6B, PSME1, ENDOD1, MAP7D1, BST2, IFI35, ACE, EHBP1L1, PARP10, MROH6, DDX17, NLGN2, BLCAP, LPCAT4, KRT80,
MSN, MRC1, FSTL5, VIL1, GPRC5B, SMAD3, XAF1, TDRD7, ITGB4, HELZ2, SERPINB5, CPTP, OAS3, FBXO32, TLR3, AMOTL1, ISG15, RUNX3, DSPP, BASP1, CORO7, TNFRSF12A, FAT2, LGALS9, MAP2K1,
TRIP10, CCL2, DUSP5, ITPRID2, RIGI, ODAPH, PTPRN, LGALS3BP, LIFR, RALB, TAP2, C8orf48, STX3, COL7A1, KCNK1, FOSL2, CNNM4, SASH3, POPDC2, TRIM26, SOX9, ITPRIPL2, SCN3A, ADAR, PLEKHN1,
RUNX1, TRIM14, NPC1, WFS1, CDC42BPG, PSME2, ARHGAP40, FLNC, DTX1, IFI27L2, LRRC71, STAT1, UBA7, RHPN2, CSNK1E, MX1, WNT7A, ATOSB, GGTA1, STAT2, DOCK9, ISCU, ZNFX1, GPR62, ARHGEF5,
HAVCR2, OGFR, UBE2L6, PDGFA, ZDHHC18, AXL, RNF19B, MYADM, TPD52, PLEKHB2, FGF23, TNRC18, IRF9, FBXW2, TBC1D1, IP6K3, CCN2, FEZ2, FER1L6, CARHSP1, HCLS1

Decreased expression (152):
BEND3 CDK1 NNT GLUD1 ARHGEF12 NIPSNAP1 PRUNE1 MAGIX DUSP18 SLC7A5 SMAD6 GCLC NOP16 MAIP1 ATP2A2 UBE2H KCNK9 AMOTL2 UGDH RFC4 RPL7 DAP3 H1-0 SSBP2 CAVIN2
ATP1B1 ZDHHC15 ITPR1 KIAA1217 TRAM2 ITGA1 POLR1A PTPN9 MMP28 ATP23 MACO1 ITGB6 ACAD10 ZNF618 TFDP2 VSIG1 EPB41L5 MECOM KAT6A KIF20A RRM2 LAMC1 BOLA3 GGT5 KCNB2
ATP5IF1 PDIA3 KMT5A GLIS3 HAX1 ZBTB16 WNT8A MPZL2 ASAH1 MAOA TRNAU1AP FAT1 ALB RCBTB1 FZD4 SH3D19 EFEMP1 MRPL40 ZBED3 TACC3 PDIA4 TNRC6B TSHZ2 FOCAD RELL1
BUB1B MAMDC2 ALDH6A1 RYK PDHA1 PKHD1 GCLM DMBT1 SEPHS1 THSD7A ITGA7 SESN3 DUSP6 ILF3 CARM1 RPS19BP1 CIT PIK3C2G OSBPL1A LMO7 TSC22D1 PSAT1 HERC3 CA5B CCNB2
PLN ARHGAP19 HADHA STXBP4 PTPRB MRRF ATP5F1C SELENOP SHISA6 JADE2 CNN3 EZH2 NFE2L1 STEAP4 ZBTB2 HMGN2 FGFR2 FJX1 VDAC1 ETS2 KLF4 DEPDC7 ARHGEF26 CP ADD3
TGM5 KCNJ16 ADH7 ZDHHC5 ASXL1 SH3BP5 TCOF1 SLC25A17 SLC16A12 RNF19A USF3 DEPTOR GPAM SYNE1 ANKH MME FOXG1 RRM1 NECTIN3 MTURN HERPUD1 SPMAP2 CXCL17 MANBA PRC1
GPR180 PPARA

Gene set: GSE249146_2_v_1_dusp6_mouse
aml12 nc cell line liver cells wt vs aml12 sidusp6 cell line liver cells dusp6 knockdown (RummaGEO, )
Study: GSE249146
Link: https://rummageo.com/term-search?q=GSE249146
